Set: BRAF knockdown 96h PC3
Species: Homo sapiens
Database: Enrichr library L1000 Kinase and GPCR Perturbations
Set type: genes differentially expressed after knockdown, knockout, mutation or overexpression of the named gene
Resource: https://clue.io/

Up-regulated or higher (300):
ACHE, ACR, ADAM12, ADAM30, ADAP1, ADRA1A, ADRA1D, ADRA2C, ADRB1, ADRB3, AGFG2, AGRP, AKAP6, AKIRIN2-AS1, ALKBH4, AP5Z1, APOA1, AQP6, ARID3A, ASB7, ASCL3, ATP2B3, AVP, B3GALT5, BEST1,
BMP3, BRSK2, BTNL3, C13ORF41, C14ORF56, C1orf159, C5, CACNB2, CAMKV, CAPN10, CAPN5, CCDC181, CCDC33, CCDC87, CD52, CDKN2A-AS1, CDKN2D, CDON, CEACAM3, CEACAM4, CEBPG, CELF3, CES1, CHRNA4, CHRNB3,
CHRND, COL19A1, COLQ, COQ8B, CRX, CRYBB3, CSNK1D, CTIF, CTNNA3, CXXC1, CYP2F1, DDX27, DENND6B, DHX34, DIAPH2-AS1, DISC1, DUX1, E2F3, EDA, EIF4EBP2, ELK4, ENTPD3, ENTPD7, EPB41, EPHB4,
ESRRB, ETV3, EXOC7, FAM110D, FAM215A, FBXO4, FDFT1, FFAR3, FLJ11710, FLJ20712, FMO6P, FNDC8, FOXL1, FRMPD4, FUT6, GABRQ, GABRR1, GARNL3, GBX1, GCM1, GGA3, GJA9, GOLGA8G, GPR132, GPR25,
GPR31, GRIP1, GSC2, GTF2A1, GTPBP10, GUCY1A2, GYPE, H2AC15, H2AC18, H4C4, H4C7, HCN4, HCRT, HECW1, HES2, HLCS, HOXB8, HP, HPR, HR44, HS3ST3B1, IFNA16, IFNA7, IFNW1, IGFALS,
IGKV1D-8, IL17A, IL20RA, IL3, INSL6, INTS8, ITGB1, KANK3, KCNG1, KCNJ9, KCTD17, KEAP1, KIAA0319, KIAA0408, KIAA1654, KLF3, KRT19P2, KRTAP1-3, KRTAP2-4, LARGE1, LCOR, LDB1, LENEP, LHCGR, LILRA5,
LINC00474, LINC01565, LINC01587, LINC03124, LLPH, LOC100129648, LOC100507164, LOC647070, LPAL2, LPAR2, LRRC37A3, LY6G6E, MACO1, MAMLD1, MC3R, MED31, MEGF9, MGAT3, MIP, MOS, MPP3, MTMR10, MTMR8, MUSK, MYEF2,
MYF5, MYO7B, MYOG, NCOA3, NDOR1, NDST3, NEU2, NEUROD4, NHLH1, NTRK3, OR10C1, OR7A10, OR7C1, OR7E24, OSBPL7, OTOF, P2RX6, P2RY1, P2RY4, PABPC1, PAK5, PAX7, PCDHA2, PCDHB1, PCDHGA8,
PDE1C, PDE6C, PHF2, PHLDA3, PIK3C2B, PKD2L2, PLAAT2, PLEKHG3, PMCHL1, PPP4R2, PRDM9, PRICKLE3, PROSER1, PSG1, PSG3, PTGER1, PURG, PVT1, RAB6B, RAB9BP1, RAI1, RAP2B, RAPGEF3, RBM12B-AS1, RFPL1S,
RMND5A, RPL12, RPL13A, RPL22, RPL29, RPL3, RPL37A, RPL5, RPL7, RPRD1A, RPS6, RPS7, RPS9, RRH, RUNX1, S100G, SAA3P, SCUBE3, SEC14L3, SEC63, SGCD, SHANK1, SLC1A4, SLC24A2, SLC25A30,
SLC25A6, SLC4A5, SLC6A16, SLC9A3, SMAD5-AS1, SMG7, SMG7-AS1, SMIM2, SMNDC1, SMPDL3B, SND1-IT1, SNIP1, SNTB2, SNX13, SOX30, SP3P, SPTBN5, SQSTM1, SRRT, SSTR3, SSX5, ST6GALNAC5, ST8SIA2, SUPT7L, SYNGR4,
SYT12, TCP10L3, TEX13A, THRB, TNFRSF13B, TNIP3, TNP2, TP73, TRIM62, TRPC5, TRPV5, UBA52, UBXN1, URB1, USP22, WSCD2, ZCCHC8, ZNF287, ZNF335, ZNF362, ZNF471, ZNF675, ZNF749, ZNF780B, ZP2

Down-regulated or lower (300):
METTL2B COX10 MLH3 GOLGA2P5 RWDD1 TRBV10-2 FZR1 GAL3ST1 POLR1G CLCNKB QTGAL SIRT3 MYO19 ZMYM5 CT62 TMEM186 COX11 RAB1A YLPM1 ANKRD7 COA1 DPY19L1P1 ITGAE SOCS3 MR1
DNAAF5 ZNF41 PLAA DEPDC5 ATP5MC2 CLUL1 DGCR5 CCDC28B ABCD2 CENPT AP4S1 MRPS11 IGH NACA2 SHCBP1L ZC2HC1C RASGRF1 CXCR6 PPIAL4A GFM1 SLC16A8 GABARAPL3 HIPK3 EEF1A2 BLTP3B
ACRV1 SYNPO2L HNRNPDL SYN3 SNW1 ZBTB33 PRDM13 CYP2U1 NME1 RECQL5 SPATA31F2P USP49 ZBTB25 SLC18A1 ENOPH1 MEAF6 PPARA AURKC WDR62 FAM86C1P CNOT4 NOS1 ZNF221 FBXO38 ZNF771
PRPS1L1 TESPA1 SNPH TDRKH ARHGAP10 LOXL2 FOSL1 BCKDK EFEMP2 SEMA6C NAA80 FRS3 NUDT13 DUS2 ZNF205-AS1 IL27RA CDCA3 PIGO PSPN DHX57 DMC1 IFT54 LRRC40 ZNF839 PCDHGB6
LDHAL6B MAGEB4 ZCCHC4 FASTKD2 SRP9 EPM2A PFN1 PRORP AP4E1 GP5 CDK10 SOS2 MRPS28 TXK CTLA4 BUB3 RAB28 ARHGAP11A APBA3 EEF2KMT LINC01711 OR2J2 GPR135 TSR3 ST7L
DCAF4 CD84 JPT2 CRH SMG6 PRDM5 EFCAB6 SMC1A RPS15 POLR2C DDX28 CA5A DDX25 KIF20B BIN1 TFCP2 H2BC3 CNDP2 OTUB1 SYT5 SLC6A2 ASMT PLA2G2E MAFK TAS2R9
TBC1D22B LAMB4 PLGRKT ZNF254 ZPBP SPACA1 ATG7 ELAC1 MON2 TRIM3 EIF2B2 EWSR1 KLF8 B4GALNT1 ALG13 NUMB ZNF197 PPM1B CFAP46 NDUFA9 CDH8 SMAD4 CDC16 MYH15 ACSBG2
PTPN22 PDX1 MRPL4 TUBA4A DERA VPS13A NF1 PIK3R4 ZNF174 KDM8 MASP1 CCL24 SAMD4B BTRC UBQLN3 PCYT1B MUC8 SLC9A7 PNPLA2 FAM120C FAM224A PICK1 CPAP KIAA0586 FOXE3
DCAF1 HNRNPC LGALS14 SRRM1 NPR1 TIMELESS PPARD PHF7 GUCA1A TTC12 KLK15 POLR1D MRPL46 ABCD4 ARHGEF17 DDX4 ID2B CMKLR1 BHMT2 SMIM7 LOC100507009 PELP1 RFX1 FAM163A LRAT
NF2 GEMIN8 RPE65 LOC441601 RPGRIP1L TMEM40 HAUS5 MXD1 HFE PARP1 KRT84 PIK3C3 DDX47 CSNK1G2 MICU1 SPINT3 LINS1 NAG18 H2BC15 ZNF550 RGSL1 CEP350 LAG3 FIRRM HIF1AN
ADCY10 RXRB ANKS1B LINC00837 MC2R HSD17B3 RPS25 ARFGAP1 PARP11 CDC14A MCF2 MECR SEMA4F ZNF586 HSD17B14 SMO ZWINT IKZF4 LONP1 RNF17 DUS4L MKS1 DELE1 SCAMP4 TXNRD2
ABCC10 SRCAP CCDC25 USP29 FGF22 PBOV1 TRPC3 YEATS4 CCNB1 STAMBPL1 SLC25A31 IFT74 LNPEP YY2 SNX29 ZMYM6 SMPD1 IKZF3 MED6 H4C13 ARL14 EGR4 CYRIB POMGNT1 RAB30
